Organism: Mus musculus
Source: Enrichr library RummaGEO DrugPerturbations 2025
Set type: genes differentially expressed after treatment with a drug or compound
Resource: https://rummageo.com/

Up-regulated or higher (164):
Exoc5, Adamts17, Ndfip2, Tbata, Rbm25, Atp13a3, Rab6a, Srsf3, Homer1, Ccng1, Rimbp2, Cspp1, Nova1, Bud23, Mob1b, Ccser2, Srsf1, Septin11, Ppp1cb, Ugdh, Ikbkg, Serbp1, Rbm6, Cdc73, Zrsr2,
Ncbp3, Sfxn4, Foxn2, Strbp, Prkar1a, Spaca6, Bpnt2, Jun, Rock2, Myo7a, Traf5, Pak2, Ube3a, Fkbp1a, Bmpr2, Mdm2, Rida, Ctnnd2, Cacna1e, Pet117, Ubxn7, Wtap, Slc5a3, Ppp4r3a, Icam1,
Bet1, Ubn2, Zbtb20, Rpl5, Pafah1b2, Hmgb1, Rock1, Cdkn1a, Eif4e, Etnk1, Cenpc1, Ptar1, Fubp1, Gabpb2, Enah, Cebpg, Hapstr1, Taok1, Tsc22d2, Blnk, Csnk1a1, Ferry3, Cep97, Ccdc63, Sh3bgrl,
Lrrc58, Tmpo, Pkib, Tmem154, Ino80d, Zmat3, Gfpt1, Qki, Tmem170b, Apcdd1, Pggt1b, Pard3, Npffr1, Chchd2, Ogfrl1, Hnf4g, Taf1d, H3-3B, Usp53, Peg10, Samd4, Jund, Tcf7l2, Fam199x, Slc9b2,
Arf3, Trp53inp1, Nipal2, Elf5, Sfpq, Ranbp3l, Ero1a, Tmem65, Slc35d1, Tmem38b, Zfand5, LOC124904660, Atl3, Pan3, Serp1, Dst, Map3k2, Ankle1, Mbnl2, Rnf11, Tra2a, R3hdm1, Calb1, Ssr1, Stox2,
Dusp6, Tram1, Bmp2k, Rbm4, Golph3, Ube2d2a, Slc10a2, Ube2d3, Rc3h2, Tmed7, Naa30, Tnr, Bloc1s6, Mars2, Arl5b, Klhl32, Nucks1, Slc1a3, Rybp, Desi2, Rab18, Fus, Chka, Dcbld2, Sltm,
Or52h1, Phkg1, Cacna2d4, Nopchap1, Tigit, Klf6, Phc3, Chordc1, Alg10, Btg2, Tmem167, Jakmip2, Gmfb, Rad23b

Down-regulated or lower (634):
Aadac, Aars1, Abat, Abca2, Abcb6, Abcb8, Abcc3, Abcc6, Abcf3, Abcg8, Acaa1a, Acaa2, Acacb, Acad11, Acadl, Acads, Acadvl, Acat1, Aco2, Acot13, Acox2, Acsl5, Actg2, Adcy9, ADH1C,
Adh5, Adhfe1, Adipor2, Afm, Afmid, Agmat, Agpat3, Agt, Agxt, Agxt2, Ahsg, Akap8l, Akr7a5, Alad, Alb, Aldh16a1, Aldh2, Aldh7a1, Aldh8a1, Aldh9a1, Ambp, Amdhd1, Angptl3, Ankhd1, Anks6,
Anpep, Anxa6, Ap1b1, Ap2b1, Apoa1, Apoa2, Apoc1, Apoc3, Apoc4, Apoe, Apof, Apoh, Apom, Aqp1, Arel1, Arfgef2, Arhgap35, Arhgef12, Asgr2, Aspg, Atf6, Atg2a, Atosa, Atp5f1a, Atp5f1b,
Atp5f1d, Atp5mf, Atp5pb, Atp5po, Atp7b, Aup1, Azgp1, B3galt4, Bag6, Batf2, Bbox1, Bckdha, Bdh1, Birc6, Bltp2, Bmx, BOD1L1, Bscl2, Btd, C1rl, C8g, Cabin1, Cant1, Cpb2, Card11,
Cbs, Ccdc17, Ccpg1, Ccs, Cd99l2, Cdc123, Cdc20, Cdc42bpb, Cdhr5, Cdo1, Cep170b, Cfap47, Cfb, Cfi, Cgnl1, Chd3, Chdh, Clcn2, Clic6, Clptm1l, Clu, Cluh, Cnot8, Coasy, Cobll1,
Cog4, Col17a1, Col18a1, Cops6, Coro1b, Cox4i1, Cox5b, Cox6b1, Cox7b, Cpn2, Cpsf3, Cpt1a, Creb3, Creb3l3, Creld1, Ctsa, Ctsd, Ctsh, Ctsl, Ctsz, Cyc1, Cpn1, Cyp27a1, Cyp46a1, Dalrd3,
Dcaf11, Dcaf8, Dctn2, Ddb1, Ddrgk1, Ddt, Decr2, Dixdc1, Dlat, Dmgdh, Dnai3, Dnajc13, Dnajc17, Dnajc22, Dnm2, Dpp3, Dpp4, Dpyd, Dpys, Dsg2, Dspp, Dvl1, Dync1h1, Ebp, Ece1,
Ech1, Echdc2, Eci1, Ecsit, Edf1, Eef1a1, Eef1g, Eef2, Efcab3, Eif2ak1, Eif3f, Eif3h, Eif4ebp2, Eif4g1, Elmo3, Eng, Epha1, Ephb4, Ephx2, Erbb3, Esrp2, Etfa, Etfb, Etfdh, Exoc7,
Exosc10, F10, F12, F13b, F7, Faah, Fabp2, Fah, Farp2, Fbp1, Fbxo21, Fcgrt, Fetub, Fibin, Flcn, Flii, Fn1, Fndc4, Fndc9, Foxk1, Ftcd, Furin, Fxyd1, Gaa, Galnt2,
Gamt, Gapdh, Gba1, Gc, Gbgt1, Gcat, Gcdh, Gcgr, Gfra1, Ggcx, Glmp, Gls2, Glul, Glyctk, Gna12, Gnas, Gnb1l, Gnb2, Gnpat, Gns, Golgb1, Got2, Gpat4, Gpatch3, Gpld1, Gpr162,
Gprasp2, Gprc5c, Gpx1, Grina, Grn, Grpel1, Gsdmd, Gstk1, Gstz1, Gtf2i, Gtpbp2, H3c13, Haao, Habp2, Hacl1, Hadha, Hagh, Hbp1, Hcfc1, Hdlbp, Hectd3, Hgd, Hgfac, Hgs, Hip1r,
Hmgcl, Hmgcs2, Hpd, Hpn, Hps4, Hpx, Hr, Hsd17b11, Hsd17b6, Hsp90b1, Idh2, Idh3b, Ifnar1, Igfals, Ihh, Ipo4, Itih1, Itih2, Itih4, Itm2b, Ivd, Izumo4, Jak1, Kcnab2, Kcnk1,
Kdm5c, Keap1, Khk, Klhdc3, Kmt2d, Kng1, Lamp1, Lap3, Lcat, Ldhd, Lect2, Letmd1, Lipc, Lonp2, Lrch2, Lrp1, Lrpap1, Lrrc17, Lsr, Ly6g5b, Macf1, Man1b1, Man2b2, Map3k3, Map4k1,
Map7d1, Mapk3, Marf1, Masp1, Masp2, Mavs, Mdh1, Mettl26, Mfn2, Mgam, Mgat4b, Mgrn1, Mia3, Mical3, Micos13, Mif, Mip, Mlxipl, Mlycd, Mmp19, Mmp28, Mmut, Mocs1, Mov10, Mprip,
Mpst, Mroh1, Mrpl58, Mrps5, Msrb1, Mtch1, Mthfd1, Mylk, Myorg, Naca, Naprt, Naxd, Ncaph2, Ndrg2, Ndst1, Ndst2, Ndufa10, Ndufa9, Ndufb8, Ndufb9, Ndufs2, Ndufv1, Ndufv3, Nfe2l1, Nfix,
Nhsl3, Nipsnap1, Nkapl, Nlrp6, Nmt1, Nop53, Notch2, Nqo2, Nr1h3, Nr1h4, Hrg, Numa1, Oaf, Ogdh, Oplah, Orm1, Os9, Osbpl2, Otc, Oxa1l, Park7, Parp9, Parva, pc, Pcca,
Pccb, Pcdh1, Pcdh9, Pcdhga11, Pcsk6, Pcyt2, Pde8a, Pdk2, Pebp1, Pecr, Pemt, Pex6, Pgm1, Phb2, Phka2, Phldb2, Phyhd1, Pigq, Pigr, Pink1, Pipox, Pitpnm2, Pja1, Pla2g6, Plcg1,
Plg, Plin3, Plxnb2, Poldip2, Rbp4, Pon1, Ppargc1b, Ppfia4, Ppib, Ppp1r37, Prdx5, Prelid1, Prkcsh, Proc, Prodh2, Proz, Prpf8, Prrc2a, Psma1, Psma7, Psmb5, Psmc3, Psmd1, Psmd13, Psmd2,
Psmd3, Ptprf, Puf60, Tns1, Pygl, Pyroxd2, Qprt, Rab43, Rapgef1, Rarres2, Rcl1, Reep6, Rep15, Retsat, Rhbg, Rhot2, RNF113A, Rnf123, Rnpepl1, Rpa1, Rpl17, Rpl18, Rpl19, Rpl21, Rpl24,
Rpl3, Rpl7, Rpl7a, Rpl8, Rplp0, Rpn2, Rps11, Rps27a, Rps4x, Rps5, Rpusd1, Rrp1, Rsrp1, Rtcb, Rtf2, Rufy4, Rxra, Samm50, Sbf1, Scap, Scarb1, Scly, Scnn1a, Sdf4, Sdha,
Sdhb, Sec14l2, Sec16a, Sec24c, Selenoo, Selenop, Sema4g, Senp3, Sephs2, Septin5, Serpinc1, Serpind1, Serpinf1, Serpinf2, Serping1, Sgpp2, Shmt1, Shmt2, Sipa1l1, Slc10a1, Slc12a7, Slc16a2, Slc22a23, Slc23a2, Slc25a10,
Slc26a1, Slc27a2, Slc27a5, Slc29a1, Slc38a10, Slc46a1, Slc52a3, Slc67a1, Slc6a13, Slc6a16, SLCO1B3, Slco2b1, Smarcc2, Smoc1, Smpd1, Sned1, Snrnp200, Spint1, Sptbn2, Sqor, Srbd1, Srp72, Srpra, Srrm2, Srsf5,
Ssc5d, St3gal3, Stab1, Stab2, Stap2, Stard10, Stat6, Stau1, Stip1, Stk16, Stk4, Strc, Suclg1, Suox, Syne2, Tapbp, Tbc1d16, Tbc1d9b, Tcea3, Tcf20, Tcf25, Tcn2, Tecr, Tenm3, Tesc,
Tex2, Tex264, Tfr2, Tgfbrap1, Timcc, Tln1, Tm7sf2, Tmbim6, Tmc3, Tmem150a, Tmem205, Tmem259, Tmem63a, Tmem94, Tmigd1, Tmprss6, Tmt1b, Tnfsf13, Tns2, Tnxb, Tpi1, Trrap, Tsc2, Ttc12, Ttc36,
Ttc7, Ttr, Uba1, Ube4a, Ubr3, Ubr4, Ugt3a1, Uqcr11, Uqcrc1, Uqcrc2, Uroc1, Vcp, Vegfa, Vps13c, Vps13d, Vps33a, Vtn, Wbp1l, Wdfy3, Wdr45, Wdr7, Wdtc1, Wipi2, Wwc1, Xylb,
Ybx1, Yif1a, Zdhhc9, Zfpm1, Zkscan17, ZNF566, Zscan26, Zzef1

Set: GSE62843,GSE64370 0 V 5 FURAN MOUSE
Study: GSE62843, GSE64370
